# CPC008 VCAP 6H-vu0405172-2-10.0

Organism: Homo sapiens
Source: Enrichr library LINCS L1000 Chem Pert
Set type: genes differentially expressed after treatment with a drug or compound
Resource: https://clue.io/

Up-regulated or higher (16):
- ANGPT2 (angiopoietin 2)
- ATXN7L1 (ataxin 7 like 1)
- AKAP13 (A-kinase anchoring protein 13)
- CD81 (CD81 molecule)
- CRB1 (crumbs cell polarity complex component 1)
- CENPN (centromere protein N)
- CLN3 (CLN3 lysosomal/endosomal transmembrane protein, battenin)
- DEPDC1 (DEP domain containing 1)
- EP300 (EP300 lysine acetyltransferase)
- CASP10 (caspase 10)
- HADHB (hydroxyacyl-CoA dehydrogenase trifunctional multienzyme complex subunit beta)
- BABAM2 (BRISC and BRCA1 A complex member 2)
- CASKIN2 (CASK interacting protein 2)
- SPR (sepiapterin reductase)
- HIF1A (hypoxia inducible factor 1 subunit alpha)
- ANKRD12 (ankyrin repeat domain 12)

Down-regulated or lower (18):
ABCD3, BSPRY, GSAP, HUNK, IGFBP6, IMPDH1, MAP4K1, NREP, OCEL1, PCNA, PIP4K2A, POU3F2, PPP6R1, PRAMEF11, SLC25A46, SMYD3, YRDC, ZZEF1
